Broadly Useful Covid-19 Pathogenesis GSE150847 1
Mus musculus, Enrichr library RNAseq Automatic GEO Signatures Mouse

Study: GSE150847
Set type: genes differentially expressed between conditions of a GEO RNA-seq study

Up-regulated or higher (250):
3110053B16Rik, 4921536K21Rik, Abat, Abcc9, Ablim3, AC244694.1, Acta2, Adh1, Adh7, Adtrp, Ahnak, Amot, Anapc11, Anapc13, Ankrd68, Anp32e, Apoa1, Apob, Arhgap20, Arl2bp, AW822252, Bag1, BC029722, BC035947, Blzf1,
Bmyc, Bnc2, C130074G19Rik, Camk2a, Camk2n1, Cavin2, Ccl21a, Cd200r2, Cdc42bpg, Cdkl2, Cdkn2c, Cdo1, Cetn3, Cgnl1, Chp2, Chst2, Clca4b, Clip3, Cntn1, Col17a1, Coxfa4l2, Crebl2, Crip1, Cryab, Ctnnb1,
Cx3cr1, Cyb5a, Cyb5r3, Cygb, Cyp2j13, Dcn, Defa24, Dmbt1, Dok6, Dpt, Dpysl3, Dpysl5, Dusp3, Dync1li2, Ednrb, Eef1b2, Eid1, Eif1ax, Epas1, Epha10, Erg, Evpl, Fam149a, Fgf1, Fgf7,
Fmo1, Fmo2, Gabarapl1, Gap43, Gas1, Gas7, Gc, Gid4, Glo1, Glrx5, Gm11218, Gm13081, Gm13340, Gm14296, Gm14740, Gm15258, Gm15280, GM15662, Gm15772, Gm16223, Gm2673, Gm29013, Gm5380, Gpr27, Gria1,
Grip2, Gsta3, Gstk1, Gstm1, H3c4, H4c8, Hmgn2-ps, Hmgn5, Homer3, Hpgd, Htra3, Imp3, Igfbp5, Inmt, Iqgap3, Jcad, Jph3, Kcnq3, Kctd10, Khdrbs3, Kif1c, Kif26b, Klhl13, Lars2, Lgalsl,
Lin7c, Lrat, Magi2, Map1lc3a, Mgll, Mroh2a, Mtrnr2l7, Mtss2, Mturn, Myh7b, Myl9, Myo15b, Myo1a, Naaladl1, Nap1l1, Ndrg2, Nedd4, Nek7, Nhlrc2, Nlrp9b, Npas2, Npffr1, Nrep, Nt5dc2, Ntn4,
Obox3, Obox4-ps12, Osgep, Oxct1, Pakap, Palld, Papss1, Pard6g, Pcolce2, Pdgfrl, Pgm5, Phactr2, Pink1, Pkia, Pnpla1, Pnrc1, Polq, Ppfia3, Ppl, Ppp1r3c, Prokr2, Prx, Ptp4a3, Pygm, Rassf3,
Rassf8, Rbp1, Rcan2, Rdh9, Rdx, Reg3b, Reln, Reps2, Rfk, Rftn2, Rhobtb3, Rnf7, RP23-296K6.1, RP23-417L14.6, RP24-77E13.10, Rpl15, Rpl27-ps3, Rpl36, Rpl37a, Rps15a, Rps17, Rps18-ps6, Rps21, Rps23, Rps4x,
Rps6, S100a1, Samd4, Scara5, Sema6c, Serpinb6a, Sh3bgrl, Sh3pxd2a, Sis, Slc22a12, Slc25a4, Slco2b1, Slx1b, Smim10l1, Sptbn1, Sspn, Stmn2, Ston1, Sult5a1, Synm, Tagln, Tbata, Me1, Tgfb3, Tln2,
Tmod2, Tns4, Tpgs2, Tppp3, Trak2, Trim2, Trim9, Trpm1, Tshz2, Ttl, Tuba1a, Unc80, Uqcr10, Usp46, Vash1, Vgll3, Vil1, Vti1b, Wwtr1, Ybx1, Zbtb47, Zfp418, Zfp764l1, Zfp998, Zkscan2

Down-regulated or lower (250):
Igtp, C2, Notch1, Tep1, Klrk1, Mov10, Ifit3, Gvin2, Itga5, Tcirg1, Dtx3l, Xaf1, Prf1, Atp10a, Psme2b, Trim30a, Ifit2, Plvap, Agrn, Dclre1c, Gvin-ps2, Isg15, Atp13a1, H2-D1, Fn1,
Mcam, Oasl1, Bst2, Dennd1a, Ch25h, Siglec1, Iigp1c, Setdb2, Slfn10, Cfb, Slfn2, Ifi206, Ifit3b, Mlkl, Tnfsf10, Ifih1, Sell, H2-Q5, Gbp11, Hbb-bs, Atf6, Oas3, Nrros, Il18bp, Dot1l,
Grn, Fcgr1, Ube2l6, Resf1, Ccl7, Usp18, Adcy7, Cxcl11, Ly6e, Tnfaip3, Serpina3f, H2-T10, Ncapd2, Adar, Pld4, B2m, Naa25, Ccr5, Gbp10, C3ar1, Cd40, Sh3bp2, Lilrb4a, Msr1, Nxf1,
Stom, Cxcl10, Hba-a2, Tlr7, P2rx7, Smg1, Oasl2, Napsa, Zfyve26, Tdrd7, Ifit1bl1, Pom121, Zup1, Aldh3b3, Ptprc, Ly6c2, Susd6, Fndc3a, H2-T24, Tlr9, Phf11d, Inhbb, Pml, Gm5960, Tapbp,
Gm5431, Alpk1, Dhx58, Nt5c3, GM28048, Il10ra, Lgals3bp, Gpr141, Ifi205, Ifi208, Lgmn, Ccl2, Ly6a, Syvn1, Parp10, H2-K2, Smcr8, Gvin4, Mndal, Mthfr, Samd9l, Apod, Il2rg, Uba7, Cd180,
Tap1, Themis2, Sdc3, Srpra, Gzmb, Atp6ap1, Slc15a4, Trafd1, Isg20, Slc23a2, Gm8815, Ms4a6c, Ubr4, Cd72, Ifit1, Tor1aip2, Rigi, Plxnb2, Tap2, Pdia6, Daxx, Sdc4, Thbs1, Tmem131, Slc28a2,
Cmpk2, Ifi209, Cd69, Ifi204, H2-T22, Notch2, Hap1, Batf2, Tank, Ms4a6b, Slfn8, Rsad2, Kmt2d, Slfn4, H2-K1, Parp11, H2-Q2, H2-Q4, Trim30d, Mpeg1, Oas2, Tgfbi, Slc3a2, Tmem184b, Gm12185,
Slc7a1, Ddx60, Cers6, AI607873, Znfx1, Phf11a, Mx1, H2-Q6, Tmem106a, Itgb7, Ms4a14, Ly6i, Ncstn, Vcan, Ccn1, Tor3a, Cd93, Phf11b, Ifi44, Slamf7, Herc6, H2-T23, Pfkfb3, Rnf213, Ascc3,
Xdh, Clec4a1, Gbp8, Ifi203, Erap1, B4galt5, Mx2, Gtpbp2, Tlr3, BC094916, Serpine1, Abca7, Zbp1, Irf7, Ms4a6d, H2-Q10, Lamp2, Apol9b, Stat2, Phf11c, Gbp7, Trim34b, Zcchc2, Ccnl1, Gzma,
Ido1, Elovl1, Gla, Sp110, Nlrc5, Lipg, Arid5a, Parp14, Cd53, Cd274, Ly6c1, Dock2, Hba-a1, Lyve1, Sp100, Atp7a, C4b, Retnla, Ms4a4c, Tlr13, Vmp1, Icam1, Rhbdf2, Plac8, Helz2
